CPC006 PL21 6H-BRD-K73261812-10.0
Homo sapiens, Enrichr library LINCS L1000 Chem Pert

Set type: genes differentially expressed after treatment with a drug or compound
Resource: https://clue.io/

Up-regulated or higher (76):
ASMTL, ADH5, PAGR1, BAZ2A, EFNB2, TBC1D1, CRHR1, APOF, ASRGL1, CACNG5, APOBEC3G, RBM15B, SYK, IFNA2, RSU1, AP3S2, TRPM3, CHML, PPFIBP2, POLR2I, TJAP1, FAM135A, PPP2R5D, CCND2, TRIM13,
GRID2, APEH, ZWINT, TRIB3, ADCY9, COQ8A, CACNG4, RAD50, KLHL26, ABR, TGM2, ABCC8, ERLIN1, HNRNPA3, KCNQ2, PLP1, ERG28, ITSN2, DPF2, CDHR1, ZXDB, SGF29, SLC38A6, CBLL1, RRP8,
ELP3, PLS3, JUN, ODR4, SHB, GABRG2, FAM184A, GULP1, ANP32A, CALCRL, C2CD2L, INTS9, CLN5, H2BC4, NCK1, C1QB, NCR1, ITFG2, P4HA2, SNCA, BRCA2, FBXO9, C2CD5, LRRC15, EI24,
DEFB1

Down-regulated or lower (45):
COL4A3, DICER1, CCL5, CHN2, CENPC, ABHD2, GTF3A, CTNNA1, PPP1R17, CRK, DPY19L2P2, ACVR1, IGHM, KNOP1, VPS26C, IL1R1, NMT1, BMP2K, DPYD, CNOT6, HOXA10, BBX, HSPA1A, ADGRE5, HFE,
MTCL1, NCK2, COBLL1, ITGB3BP, RPL39L, ARMCX6, HSPH1, MELK, EML3, ARL6IP1, TNIP1, FAM53B, CRISP3, LHX1, HPRT1, ASAP3, RGS10, FOXG1, PLPP1, ALDH3A2
